Organism: Homo sapiens
Source: Harmonizome dataset LINCS L1000 CMAP Signatures of Differentially Expressed Genes for Small Molecules
Set type: small molecule perturbation
Association: gene-small molecule associations by differential expression of gene following small molecule perturbation
Measurement: gene expression by L1000 assay

Increased expression (99):
1060P11.3, ACKR3, ADD3, ADH1B, ALB, ALDH5A1, AMFR, APOB, APOLD1, AQP1, AQP9, ATF3, BEX1, CADM1, CCL20, CCL4, CCN1, CCN2, CD52, CEP70, CES1, CFB, CHI3L1, CLC, COL11A1,
COL1A2, COL3A1, COL5A2, COLEC12, CPB1, CPE, CPM, CRIM1, DKK3, DSP, EFEMP1, EIF5A, ENPP2, ERBB4, FBLN1, FGFR3, FGG, FHL1, FILIP1L, FRY, GADD45B, GAGE3, GAS6, GPNMB, GRIA2,
HBE1, HMGN4, ID4, IDO1, IFITM1, IGFBP2, IGFBP5, IL1R1, IL7R, ISYNA1, KCNJ2, LEF1, LRRC17, MAGEA6, MAN1A1, MAOA, MME, MMP9, MN1, MT1E, MT1F, MT1M, MXI1, NTS, ORM1,
PBX3, PCK1, PLVAP, RCBTB2, RGS16, RGS5, RTN1, RUBCNL, SCARB2, SDC2, SDC3, SERPINA1, SERPINA6, SPARCL1, STC1, SULF1, THY1, TIMP3, TMT1A, TRD, TRIM2, TSPAN7, TUSC3, VTCN1

Decreased expression (122):
ABCF3, ACBD3, ADO, AHNAK, AMD1, APEX1, ARHGEF3, ARMCX6, ATP1B1, BAG3, BASP1, CALML5, CANT1, CBR3, CCNB2, CDC20, CDC25B, CDCA4, CEACAM5, CGRRF1, CLTC, CRK, CX3CR1, CXCL1, DDX39A,
DNAJB1, DUSP4, EEF1D, EIF5, FA2H, FABP5, FHL2, FOSL1, GCNT3, GMDS, GNE, GTPBP8, H2AX, HMGCS1, HOXC6, HSPA8, IDI1, IGFBP4, JMJD6, JPT1, KDM2A, KIF2C, KLK11, KRT10, KRT6B,
KRT7, KRT81, MAPKAPK2, MARCKSL1, MGLL, MKNK2, MLPH, MTERF3, MUC5B, MYBPC1, NFIB, NKX3-1, NOP56, NRN1, NUP62, PARP2, PCNA, PI3, PKM, PKP1, PLAAT3, PNP, PROM1, PRPF19, PSMA3,
RAE1, RGS2, RIN2, RNMT, RNPS1, RPL36AL, RPS6KA1, RRAGC, RREB1, RTRAF, S100A6, S100A7, SCEL, SERPINB5, SLC12A2, SLC16A3, SLC35F2, SNAPC1, SOX4, SOX9, SPDEF, SUV39H1, TACSTD2, TBC1D8, TCN1,
TFAP2C, TFF1, TIMM9, TIPARP, TLE1, TM4SF1, TMEM11, TMX4, TNFRSF10B, TNPO1, TRAPPC3, TRIP10, TSPAN8, TSPYL5, TXLNA, TYMS, U2AF1, USP22, VGLL4, ZFP36L1, ZMYM2, ZNF185

Gene list: BRD-K81814927_-666_PC3_24.0_h_10.0_um
